Organism: Homo sapiens
Source: Enrichr library LINCS L1000 Chem Pert
Set type: genes differentially expressed after treatment with a drug or compound
Resource: https://clue.io/

Up-regulated or higher (27):
- KAT7 (lysine acetyltransferase 7)
- NPR2 (natriuretic peptide receptor 2)
- INVS (inversin)
- APBA1 (amyloid beta precursor protein binding family A member 1)
- TCP11L1 (t-complex 11 like 1)
- PRY (PTPN13 like Y-linked)
- ITGA4 (integrin subunit alpha 4)
- HTR5A (5-hydroxytryptamine receptor 5A)
- KCNMA1 (potassium calcium-activated channel subfamily M alpha 1)
- NEU2 (neuraminidase 2)
- COX7C (cytochrome c oxidase subunit 7C)
- RNF34 (ring finger protein 34)
- NRXN2 (neurexin 2)
- PTPRO (protein tyrosine phosphatase receptor type O)
- PDK3 (pyruvate dehydrogenase kinase 3)
- IFT81 (intraflagellar transport 81)
- CYP1A2 (cytochrome P450 family 1 subfamily A member 2)
- ADA (adenosine deaminase)
- DKFZP434A062 (uncharacterized LOC26102)
- AAGAB (alpha and gamma adaptin binding protein)
- LMO4 (LIM domain only 4)
- IDH3B (isocitrate dehydrogenase (NAD(+)) 3 non-catalytic subunit beta)
- FOXM1 (forkhead box M1)
- IFT122 (intraflagellar transport 122)
- AGRN (agrin)
- IL16 (interleukin 16)
- ITGA2B (integrin subunit alpha 2b)

Down-regulated or lower (18):
FMO2 RAI14 EIF4EBP1 GFI1B MTCL1 CAPZB ARHGAP25 APOOL FPR2 CDC14B ZNF586 ACTB DRG1 FAM120A DPM3 PYGL ZDHHC6 CCDC81

Gene list: CPC014 PC3 24H-s1003-10.0
